# CPC006 HT115 6H-curcubitacin i-10.0

Organism: Homo sapiens
Source: Enrichr library LINCS L1000 Chem Pert
Set type: genes differentially expressed after treatment with a drug or compound
Resource: https://clue.io/

Up-regulated or higher (168):
AASS, ABCA1, ACTG1, ADAM11, ADCY2, ADCYAP1, ADH5, AK2, AKR1C1, ALOX5AP, AMDHD2, ANKRA2, ANKRD12, ANKRD17, ANP32A, ANXA2P1, ANXA2P2, AOX1, AP2S1, APEH, APMAP, APOE, AQP1, ARHGAP28, ARHGAP33,
ARHGAP35, ARHGEF3, ARID4B, ASB4, ASMT, ASMTL, ASRGL1, ATG9A, ATP11A, ATP5F1D, ATRAID, B4GALT4, BABAM2, BAG4, BAHCC1, BAP1, BCAT2, BCL2L14, BHMT, BID, BIRC5, BNC2, BOP1, C11ORF48, C2CD5,
CA14, CACNG4, CACNG5, CAPZA2, CARMIL1, CASP10, CAV1, CAV2, CCDC106, CCL25, CCR9, CD244, CD40, CD44, CD81, CDC40, CDHR1, CEP76, CERS4, CFH, CGGBP1, CHMP1B, CHRNA4, CLDN7, CLEC4A,
CLN3, CLN5, CNPY2, COPZ2, CREB3L1, CTBP1, CTF1, CTNNAL1, CTRB2, CXCR3, DCAF10, DLEC1, DNAH9, DNAI7, DPM2, EDEM2, EDEM3, EHD1, EHD2, EI24, EIF1AX, ELAVL1, ELF5, EMC7, EP300,
EPOR, ERAP1, ERLIN1, ESR1, FAM149B1, FBL, FBXL12, FDFT1, FNDC4, FOXJ2, GBX2, GPR22, GPRASP3, GPSM3, GRID2, HDC, HEMK1, HEY1, HLA-DRA, HLF, HNF4G, HOMER2, INTS3, ITPR1, JPT2,
JUN, KCNMA1, KIF5C, KIRREL1, LAP3, MAIP1, MNAT1, MPC2, MPIG6B, NALF1, NOSIP, OGFRL1, PIGB, PKP3, PPARG, PRKAG2, PTK2B, PUDP, PWP1, RAC2, RAD51C, RAP1GAP, REEP5, REG1CP, REX1BD,
SH3BP5, SLC27A3, SMC1A, SNCA, SORBS3, SPACA9, STX1A, SYK, SYNGR3, TCERG1, TMEM258, TRIM13, TRIO, UBE2C, UBQLN2, VWA7, XPNPEP2, ZWINT

Down-regulated or lower (77):
ADGRE5, AGGF1, AKTIP, AMOT, ATF5, BCKDHB, BCL6, BDH2, BMAL1, CACNB1, CAPRIN1, CASP2, CHST3, CNOT6, COL4A3, COPB2, CPOX, CPSF7, CR2, CRISP3, CRK, CSTF1, CTSD, DBP, DCAF7,
DEXI, DKFZP434A062, DNAJB1, EAF2, EED, ERG28, ETF1, EXT1, FGF14, GM2A, GPD2, H2BC8, HFE, HOXB8, HRH3, IARS2, IDS, IFFO1, ITCH, JADE2, KCND2, KCNJ16, KCNK15, LIN7A, LOC100508797,
LSR, MOCS2, NALF2, NPAS2, NR0B1, NR0B2, NRP1, NUS1P3, PDE4DIP, PKLR, PPID, PPP1CA, PRAMEF11, PRAMEF12, PSG3, PSMD10, PSMD13, PTPN13, RECK, RFX5, RPL39L, SESN1, SGF29, SKIC2, SYNRG,
YRDC, ZNF287
